CPC014 A375 6H-f3103-0039-10.0
Homo sapiens, Enrichr library LINCS L1000 Chem Pert

Set type: genes differentially expressed after treatment with a drug or compound
Resource: https://clue.io/

Up-regulated or higher (19):
- GSDME (gasdermin E)
- GBE1 (1,4-alpha-glucan branching enzyme 1)
- PTK2B (protein tyrosine kinase 2 beta)
- EP300 (EP300 lysine acetyltransferase)
- ADRA1A (adrenoceptor alpha 1A)
- TFDP1 (transcription factor Dp-1)
- INVS (inversin)
- ABHD2 (abhydrolase domain containing 2, acylglycerol lipase)
- SYNGR3 (synaptogyrin 3)
- ASGR1 (asialoglycoprotein receptor 1)
- PPP2R3C (protein phosphatase 2 regulatory subunit B''gamma)
- DEXI (Dexi homolog)
- CCL19 (C-C motif chemokine ligand 19)
- ZNF287 (zinc finger protein 287)
- ALDH3B1 (aldehyde dehydrogenase 3 family member B1)
- B3GALT1 (beta-1,3-galactosyltransferase 1)
- NXT1 (nuclear transport factor 2 like export factor 1)
- EMILIN1 (elastin microfibril interfacer 1)
- PMM2 (phosphomannomutase 2)

Down-regulated or lower (2):
- ASS1 (argininosuccinate synthase 1)
- GAL (galanin and GMAP prepropeptide)
